# TAK-733_AN3 CA

Organism: Homo sapiens
Source: Harmonizome dataset Tahoe Therapeutics Tahoe 100M Perturbation Atlas
Set type: drug perturbation
Association: gene-drug perturbation associations by differential expression of gene following drug perturbation
Measurement: gene expression by RNA-seq

TAK-733 perturbation in AN3 CA cell line (Tahoe Therapeutics)

Increased expression (100):
VEGFA, EEF2, HNRNPA1, ZFAND3, PABPC1, USP9X, ZMIZ1, MED13L, EEF1A1, GSE1, NFAT5, HSP90AB1, TRIO, AFF4, SPAG9, NCOR2, CSNK1A1, FNIP1, APP, FUS, CTBP2, HIVEP2, MYOF, SIK3, SFTPA2,
PRRC2C, RPL3, TNIP1, MACF1, FNDC3B, ARIH1, KDM6A, DSCAM, ARHGAP21, SRRM2, DNAJC5, EIF3A, ERBIN, ARID1B, DYRK1A, ARID1A, PICALM, HNRNPH1, BNIP3, JMJD1C, DDIT4, HUWE1, FLNA, KIF1A, DBN1,
HNRNPA2B1, UBR5, ILF3, KMT2E, PUM1, EWSR1, GBE1, ANO6, ANKRD12, HSPA8, EGR1, ITGB1, SET, NAMPT, GPBP1, HSPA9, SNRNP70, DENND5A, BIRC6, SF3B1, TULP4, DNAJB6, ELOVL5, BTAF1, RAB7A,
BRD2, RACK1, ADM, EIF4H, MYH9, WNK1, TRIP12, NFYA, RAD23B, UBR4, BHLHE40, EGFR, KMT2C, ILRUN, PDE10A, CABIN1, WDR43, IGF2R, HNRNPM, IGF2BP2, BCOR, APLP2, HNRNPU, FLNB, EIF4G1

Decreased expression (100):
PRKG1, CADM2, VIM, MGP, MEOX2, HSPA5, PDE4D, PTMA, COL1A2, B3GALT1, TPK1, TMSB10, RPLP1, IMMP2L, SCD, CENPF, RPS24, RANBP17, ARL6IP1, SEPTIN11, MEST, DLG1, RPLP2, TOP2A, VCL,
HMGA2, TPT1, APBB2, DEK, ZBTB20, SOX4, COTL1, FN1, RPL35A, NUCKS1, RPL34, NFIB, RPL32, KHDRBS1, RPS25, SPDYA, TET1, KLHDC10, MIS18BP1, NFIA, RPS6, TMEM123, LMO4, RPS8, BCAS3,
CALD1, RFX7, ZMYND8, FTL, RPS27A, ATRX, CENPE, RPS16, HMGB1, HDAC8, AP3B1, NBEA, DIAPH3, RPL36A, SMC4, KDM5B, HSP90B1, RSU1, RPL19, PTGES3, SCLT1, SCAPER, UBB, RPL31, DDX50,
RHOBTB3, GNAS, MTHFD1L, TPM4, MTAP, GLO1, RPL4, TNRC6B, ATAD5, UBXN4, SSR2, SYF2, CD55, TP53, RFC3, RPS21, SERPINB6, MAML3, LYPD6, ARHGAP5, YWHAZ, AKAP12, SLC25A36, GCC2, COL5A2
